MCF7 TIE2 KINASE INHIBITOR 100NM 24H
Homo sapiens, Enrichr library Sciplex Drug Perturbation Signatures 2025

Set type: genes differentially expressed after treatment with a drug or compound
Resource: https://jaspar.elixir.no/

Up-regulated or higher (499):
ABAT, ABHD2, ABHD3, ABL2, ACBD6, ACIN1, ADCY8, ADGRL1, ADNP, AFF1, AFG2A, AGAP1, AGR2, AHNAK, ANK3, ANKRD13D, ANKRD50, AP2S1, APLP2, APPBP2, APPL2, ARF3, ARHGDIA, ARPC5, ASXL1,
ATAD2, ATP2B4, ATP5MC2, ATP5MG, ATP8B1, ATRX, ATXN3, ATXN7, B4GALT1, BANF1, BAZ1B, BBLN, BCAS2, BCAS3, BLTP2, BMPR1B, BPTF, BRCA2, BRD2, BRD4, BRI3BP, BRIP1, BRK1, BTBD7, BTBD9,
C1QBP, CA2, CALM2, CAMTA1, CAP1, CAPN1, CCDC57, CCND1, CCND3, CCNI, CCNY, CCT4, CD151, CD55, CDC123, CDC42SE1, CDK19, CDKAL1, CDV3, CEACAM6, CENPX, CEP104, CEP15, CEP170, CERCAM,
CERS6, CHD4, CHML, CHURC1, CLASP2, CLEC16A, CLTC, CNOT10, CNOT6, COA1, COBL, COL12A1, COL4A5, COX8A, COXFA4, CRK, CSNK1G2, CSTF1, CTDSP1, CTNND2, CXXC5, CYB561, DARS1, DCAF7, DDI2,
DDRGK1, DENND1B, DHCR7, DHFR, DMKN, DNAJC7, DNM1, DOCK1, DOCK9, DSTYK, EEF2, EEIG1, EFCAB14, EIF2AK2, ELK4, ENO1, ENOPH1, ENSA, EPRS1, ERBB3, ERBB4, ERBIN, ERC1, FAF1, FAF2,
FAM133B, FAM219A, FANCA, FANCL, FAU, FBH1, FBXL17, FBXO31, FBXW2, FBXW4, FEM1B, FGF12, FGF13, FKBP4, FKTN, FLNA, FTH1, G6PC3, GAA, GABPB2, GALNT6, GAPDH, GATA3, GLB1, GMDS,
GMPS, GNB2, GNPDA1, GNPNAT1, GNS, GOLGA2, GPBP1, GRB2, GRID1, GRN, GYS1, H3-3B, HEATR6, HIP1R, HLA-E, HMGB1, HMGB2, HMGN1, HNRNPA1, HNRNPL, HNRNPUL1, HP1BP3, HS6ST3, HSF1, HSP90AB1,
HSPD1, HUWE1, IDE, IFI27, IFI6, IFITM3, IGF2R, IGSF3, ILF3, INTS8, IQGAP1, ITFG1, JAK1, KANK1, KAT7, KHSRP, KIDINS220, KIF13A, KMT2C, KMT5B, KPNA4, KPNA6, KPNB1, KRIT1, KRT8,
LAMC1, LCOR, LEPROT, LGALS3BP, LIN9, LMBR1, LRBA, LRIF1, LRRC58, LRRFIP1, MALRD1, MAP2K2, MAP2K5, MAP3K11, MAP3K3, MAPK1, MAPK14, MAPK9, MAPRE1, MAPT, MARK3, MAZ, MCM10, MCM4, MCM6,
MCM8, MDK, MDN1, MESD, METTL16, MIA3, MKNK1, MLPH, MNAT1, MORF4L2, MPG, MPZL1, MRPL13, MRPS18B, MRTFA, MSI2, MTREX, MTSS1, MYO9A, MZT2A, NALF1, NCAM2, NCAPG2, NDUFAF6, NEK4,
NEK8, NF1, NFATC2IP, NHSL3, NPEPPS, NR2C2, NR2F2, NSD1, NT5C2, NUCKS1, NUP160, OAS3, OAZ1, OLA1, PA2G4, PABPC1, PACS2, PARD3, PARP14, PARP4, PCBP2, PCNX2, PCYOX1, PEAK1, PEBP1,
PER3, PHACTR2, PHB1, PHF20L1, PHLPP2, PHPT1, PIGU, PIP5K1A, PLEKHA7, PLEKHB2, PMP22, POLA1, POLG2, POLR2I, POM121, POM121C, POTEF, PPIA, PPP1R10, PPP2R5E, PPP3CB, PPP4C, PPP4R3A, PRKAR1B, PRKCSH,
PRNP, PRPF8, PRRC2C, PSMA2, PSMA5, PSMA7, PSMB4, PSMC5, PSMD12, PSMD14, PSMD5, PSMD6, PTMA, PTPN21, PTPRK, PUS7, PXDN, R3HDM1, RAB10, RAB11FIP2, RAB11FIP3, RAD23A, RAD51C, RAPH1, RARS2,
RBM25, RBM3, RFC2, RNASEK, RNF10, RNF115, RNF138, RNF168, RNF216, RNF41, ROCK2, RPL10A, RPL12, RPL13A, RPL14, RPL15, RPL18, RPL18A, RPL19, RPL21, RPL23, RPL28, RPL30, RPL32, RPL37A,
RPL39, RPLP1, RPLP2, RPS11, RPS12, RPS13, RPS14, RPS15, RPS16, RPS17, RPS18, RPS23, RPS27, RPS29, RPS3, RPS4X, RPS5, RPSA, RSL1D1, RSRC1, RSRC2, SAMD12, SASH1, SCAP, SCCPDH,
SCRN1, SDF4, SENP5, SENP6, SEPTIN6, SERF2, SERP1, SERPINA2, SERPINA3, SET, SETD2, SF3B2, SF3B3, SFT2D2, SFXN2, SH3BGRL3, SHISA5, SHISA9, SIDT1, SIPA1L3, SIVA1, SKA2, SKP1, SLC25A1, SLC25A5,
SMARCA4, SMIM14, SNRPB, SPDEF, SPG11, SPG7, SPPL2A, SQSTM1, SRP14, SS18L1, SSH1, SSNA1, STARD10, SUGP2, SVIL, TAPBP, TASOR2, TBC1D16, TBC1D5, TBL1X, TBX2, TCAIM, TCF12, TFF3, THEM6,
THOC7, TJP2, TJP3, TM9SF3, TMBIM6, TMED10, TMED8, TMEM131, TMEM44, TMEM87B, TMPO, TMSB10, TNPO3, TOM1L1, TOP2B, TPI1, TPT1, TRIM25, TRIM37, TRIM56, TRIP12, TRIR, TRPM7, TSLIG1, TTC1,
TUBA1B, TUBB, TUG1, UBA52, UBE2E2, UBE2Q1, UBE2R2, UBE2Z, UBN2, UBR5, UEVLD, UHMK1, UQCRQ, USP32, USP42, USP48, VPS13C, VPS35L, VPS54, VPS72, WASHC4, WDR62, WWP1, XIAP, XPO4,
XXYLT1, YME1L1, YWHAB, YY1, ZC3H3, ZDHHC17, ZFAND3, ZFP64, ZHX2, ZMYM5, ZMYND11, ZMYND8, ZNF148, ZNF2, ZNF217, ZNF367, ZNF394, ZNF438, ZNF611, ZNF618, ZNF654, ZNF782, ZNRF1, ZNRF3

Down-regulated or lower (499):
CRY2, PPP6R3, CUX1, HDAC8, PUM1, TBC1D32, SYTL2, HIPK2, EPB41L5, CD63, CA4, IPO7, TTC28, DPM2, CDC42BPA, CHD6, TAF7, CMSS1, PMEPA1, SOS2, GALNT2, LPCAT1, RAB31, EID1, PRAG1,
MLLT3, CTSB, PICALM, EXOC4, IGFBP5, TK1, ARID1B, RUNX1, PDPR, EIF2S3, MYBL1, ARHGAP11B, GNA14, SYAP1, AREG, SLC20A2, CLASP1, NAP1L4, ACACA, ZER1, ZNF791, PTPN11, CHD1, CRY1, NECTIN2,
UVRAG, NFX1, PBX1, SLC2A10, ZNF675, FBXW8, PI4KA, FOXP1, DDX55, SIK3, CDPF1, GALNT3, RALY, BCAS1, TBCA, WASHC3, NLK, ARPP19, RTN4, ASCC3, TMEM65, SMURF1, RHOBTB3, HERC4, COPS3,
CD81, SLC39A6, SPIRE1, CCAR1, TOP1, HNRNPC, EXOC6, EPN2, HSCB, IMMP2L, GPC6, JARID2, DNAJC10, GREB1, TMED3, KPNA2, KCTD3, ENOX2, RPTOR, CDK7, ZNF292, PPP1R12A, REEP5, FAM222B, NCKAP5,
HID1, PTK2, ATP6V1A, STAU1, PPP1R21, APOD, ECE1, NSMCE2, DESI2, HACD2, EMCN, HIVEP1, ATG14, ARHGAP35, TLE1, NBAS, NHSL1, NRCAM, ULK1, DCLK1, TRAPPC1, ITGB1, NCOA3, NUP214, PDSS2,
FOXN2, RAB14, NR4A1, IGSF1, UBC, GTF3C1, SDK1, RNF149, CDK8, PNKD, TRMT2B, ZNF638, ACTG1, ZMYM2, EVL, RPS7, TAF2, AOPEP, UBAP2, PALLD, GTF2A1, BCL11B, TRAM1, SIPA1L2, FUT8,
VMP1, STT3B, RNF13, MBTD1, SMCHD1, CACNA1D, CASK, CRTC1, RNF121, EPS8, ABCA12, RNGTT, TLK2, RUBCN, DNMBP, TRRAP, EZR, ARID5B, PLD3, DUT, INO80, CADPS2, DHX36, ATF5, TEP1,
FIBCD1, SPPL3, RERE, SCAPER, NPAS3, WDFY3, GGA2, ILRUN, MTX2, OGA, SETX, PTPRS, NINL, HECTD4, MREG, GPATCH8, UBR4, NFAT5, SLC24A3, TOM1L2, EHD4, SNX8, FERMT2, RNF130, OPA3,
PPFIA1, TAOK3, ACAP2, TIMP3, SLC15A4, RHPN2, UGCG, STRBP, ZNF609, RANGAP1, TPM4, ADAM10, BCL2, YLPM1, FREM2, ASPM, WDR37, GFRA1, UHRF2, PCGF6, THSD4, FMN1, NBEA, PKIB, PTGES3,
MYH9, PRKDC, PIP4K2A, SECISBP2, H4C3, WWC1, LCORL, PLEKHG2, TMEM41A, CHCHD3, SERINC3, AK1, ARID4B, CHLSN, FER, RTN3, ATF7IP2, DHX15, TPM1, SCAF8, SYNE2, SMARCB1, ESYT1, UBE2D2, SPTLC2,
MDM2, TRIQK, FKBP3, NRIP1, UBTF, FANCI, ASAP1, AUTS2, EFL1, DIAPH1, LMNA, CADM1, ITGAV, SMYD3, TRIM33, SRRM1, PDZRN3, PPM1H, HECW2, DSTN, TFF1, GSK3B, CNBP, RMND1, PGK1,
PPP6R2, ENAH, NEDD9, MAML3, TMEM184A, GATAD2A, TANC2, CBR4, PDIA4, DNAJC1, GREB1L, SYNGR2, VPS13B, SNX4, SRBD1, PAN3, ICMT, BRAF, TEAD1, GAB2, STC2, ITM2B, DAG1, EFTUD2, INPP4B,
RAB22A, EEIG2, TPD52L1, BMPR2, MAP4K3, MAP3K1, SUCLG2, PHC3, ZDHHC12, CDH18, EXOC6B, DNPEP, CLIC4, SEMA3C, MUC16, HIPK1, ATXN7L1, RNASE7, BCAS4, LITAF, DCP2, LARGE1, ANO10, ITCH, MARCHF6,
MRPL3, TGFB2, SIPA1L1, ADCY1, ABR, PTPRG, PIGT, TMCC1, ZNF277, SARS2, SPG21, PARD6B, PLXDC2, EIF3I, TPM3, SMC5, PRMT2, NOL11, SLC35E3, N4BP2L2, VTI1A, ASH1L, PRLR, BAZ2B, MACC1,
PATJ, PACS1, SHTN1, TMEM116, SEPTIN9, LARP1, CUL3, BICDL1, SON, FZR1, SCAMP2, PIGN, EML4, SCAF1, STX6, PPM1D, ITPRID2, IMPDH2, VPS13A, YWHAZ, SLX4IP, LLGL2, VAV3, UGGT1, MIDEAS,
TASP1, MROH1, MACF1, VCL, ENTREP1, IQANK1, LRIG1, RAB40C, DCAF10, CD9, SRSF4, MAP3K20, LRP1B, ELP2, ZNF282, TMEM245, MYO16, SUCO, VAMP2, PDLIM5, PRPF40A, ACTN4, NEDD4, EPHA4, AP2A1,
COPE, STIL, DLG5, DDX56, SLC4A7, KIF23, SPTSSB, RANBP2, UBR2, ARID1A, MBD5, PRRC2A, DIO2, RFWD3, PLEC, JMJD1C, SLC25A21, RERG, HSPB1, ATP9A, SPINT2, CAMKMT, PRKCE, CHD7, PPP4R3B,
MCM3AP, PES1, ITGB4, TMEM164, ROBO1, NUBP2, PCSK1N, FCF1, LONRF2, SYT1, TNRC18, SLC12A2, PCDH7, EEF1A2, PCED1B, PRRC2B, SCUBE2, IPO11, CLIP1, GRHL2, PTPN4, STK24, CD44, PRG2, CDK5RAP2,
PDS5A, DIAPH2, CALCR, NUMB, GCH1, XPOT, HECTD1, ATP2A2, PKN2, GDI2, NRP1, ZDHHC9, ACP6, TNRC6B, NEMF, AMZ1, ZSWIM5, DSPP, PCDHB16, THRB, SERINC5, ESCO1, TIPIN, PLEKHA5, MAPK1IP1L,
EMP2, CSDE1, DAAM1, SNX6, EPCAM, ATP6AP1, PCMTD1, IGF1R, DPYD, SNX29, NT5C3A, S100A10, EIF3H, TANC1, XRCC5, MKI67, SIL1, ESRP1, KCNK1, SEL1L, MAP4, CCSER1, HIVEP3, ZC3HAV1
